Organism: Homo sapiens
Source: Harmonizome dataset Tahoe Therapeutics Tahoe 100M Perturbation Atlas
Set type: drug perturbation
Association: gene-drug perturbation associations by differential expression of gene following drug perturbation
Measurement: gene expression by RNA-seq

Increased expression (100):
- PTMA (prothymosin alpha)
- ZNF292 (zinc finger protein 292)
- HSP90B1 (heat shock protein 90 beta family member 1)
- PDE4B (phosphodiesterase 4B)
- RBPJ (recombination signal binding protein for immunoglobulin kappa J region)
- RPS6 (ribosomal protein S6)
- GOLGA4 (golgin A4)
- DLG1 (discs large MAGUK scaffold protein 1)
- HSP90AB1 (heat shock protein 90 alpha family class B member 1)
- HNRNPA1 (heterogeneous nuclear ribonucleoprotein A1)
- UBA6 (ubiquitin like modifier activating enzyme 6)
- PRELID2 (PRELI domain containing 2)
- MYL6 (myosin light chain 6)
- P4HA1 (prolyl 4-hydroxylase subunit alpha 1)
- MYOF (myoferlin)
- MLLT10 (MLLT10 histone lysine methyltransferase DOT1L cofactor)
- LUC7L3 (LUC7 like 3 pre-mRNA splicing factor)
- PRRC2C (proline rich coiled-coil 2C)
- PICALM (phosphatidylinositol binding clathrin assembly protein)
- CNOT6L (CCR4-NOT transcription complex subunit 6 like)
- KMT2E (lysine methyltransferase 2E (inactive))
- SET (SET nuclear proto-oncogene)
- NUP58 (nucleoporin 58)
- HDAC9 (histone deacetylase 9)
- CENPF (centromere protein F)
- FAM13A (family with sequence similarity 13 member A)
- ANKRD36 (ankyrin repeat domain 36)
- SETD5 (SET domain containing 5)
- PCBP2 (poly(rC) binding protein 2)
- RPL3 (ribosomal protein L3)
- CDC73 (cell division cycle 73)
- ECT2 (epithelial cell transforming 2)
- PPP3CA (protein phosphatase 3 catalytic subunit alpha)
- GBE1 (1,4-alpha-glucan branching enzyme 1)
- SSBP2 (single stranded DNA binding protein 2)
- CAMKMT (calmodulin-lysine N-methyltransferase)
- RNF145 (ring finger protein 145)
- CCNL1 (cyclin L1)
- BNIP3L (BCL2 interacting protein 3 like)
- BNIP3 (BCL2 interacting protein 3)
- NPM1 (nucleophosmin 1)
- ANP32B (acidic nuclear phosphoprotein 32 family member B)
- TOP2A (DNA topoisomerase II alpha)
- SOX6 (SRY-box transcription factor 6)
- KDM3A (lysine demethylase 3A)
- HNRNPR (heterogeneous nuclear ribonucleoprotein R)
- XPO1 (exportin 1)
- HELZ (helicase with zinc finger)
- CAMTA1 (calmodulin binding transcription activator 1)
- RPL21 (ribosomal protein L21)
- HSP90AA1 (heat shock protein 90 alpha family class A member 1)
- FAM168A (family with sequence similarity 168 member A)
- SRP54 (signal recognition particle 54)
- HDGF (heparin binding growth factor)
- RBMS3 (RNA binding motif single stranded interacting protein 3)
- HNRNPU (heterogeneous nuclear ribonucleoprotein U)
- DIAPH3 (diaphanous related formin 3)
- SMC4 (structural maintenance of chromosomes 4)
- HILPDA (hypoxia inducible lipid droplet associated)
- EVI5 (ecotropic viral integration site 5)
- COPA (coat protein complex I subunit alpha)
- RBM26 (RNA binding motif protein 26)
- PNISR (PNN interacting serine and arginine rich protein)
- ERO1A (endoplasmic reticulum oxidoreductase 1 alpha)
- DNAJC5 (DnaJ heat shock protein family (Hsp40) member C5)
- ZNF638 (zinc finger protein 638)
- ANKRD36B (ankyrin repeat domain 36B)
- INSIG2 (insulin induced gene 2)
- NAMPT (nicotinamide phosphoribosyltransferase)
- SMAP1 (small ArfGAP 1)
- CASC3 (CASC3 exon junction complex subunit)
- WAC (WW domain containing adaptor with coiled-coil)
- RIOK3 (RIO kinase 3)
- NFAT5 (nuclear factor of activated T cells 5)
- MATR3 (matrin 3)
- MKI67 (marker of proliferation Ki-67)
- RPS3 (ribosomal protein S3)
- KTN1 (kinectin 1)
- DENND4A (DENN domain containing 4A)
- SREK1 (splicing regulatory glutamic acid and lysine rich protein 1)
- YAP1 (Yes1 associated transcriptional regulator)
- WSB1 (WD repeat and SOCS box containing 1)
- SRSF11 (serine and arginine rich splicing factor 11)
- ANKRD12 (ankyrin repeat domain 12)
- B2M (beta-2-microglobulin)
- ATP2C1 (ATPase secretory pathway Ca2+ transporting 1)
- NBAS (NBAS subunit of NRZ tethering complex)
- RPL7 (ribosomal protein L7)
- ENO1 (enolase 1)
- PDIA6 (protein disulfide isomerase family A member 6)
- GPBP1 (GC-rich promoter binding protein 1)
- SRRM2 (serine/arginine repetitive matrix 2)
- KDM6A (lysine demethylase 6A)
- UBR5 (ubiquitin protein ligase E3 component n-recognin 5)
- DSTN (destrin, actin depolymerizing factor)
- ARID4B (AT-rich interaction domain 4B)
- NAP1L1 (nucleosome assembly protein 1 like 1)
- KDM2A (lysine demethylase 2A)
- RBM25 (RNA binding motif protein 25)
- CITED2 (Cbp/p300 interacting transactivator with ED-rich tail 2)

Decreased expression (100):
GAPDH, PDE4D, HSPA5, LOC112694756, AHNAK, EGFR, SCD, ACTG1, PKM, TMSB4X, VCL, TPT1, RPL35A, RPLP0, HDLBP, LDHA, S100A6, TXNRD1, RTN4, NFE2L2, ZBTB20, CD55, GLI2, TJP1, ATP9B,
STAT1, RPS24, PDGFC, NCEH1, GCNT1, SLC7A1, EFNA5, OSMR, ZNF217, ENOX1, CCND1, RPL4, ZMYND8, SGMS1, EEF2, S100A10, SLC7A11, DDX17, RPL34, TNFRSF11B, ANK2, ZNFX1, DUSP4, EXT1, SERPINB6,
S100A4, IFI16, ZNF608, SERPINB1, FLNB, HMGA1, IARS1, SPRY4, GLI3, CDC42BPA, DOCK3, FOXP1, NT5C2, HLA-B, ARL4C, SP100, TMSB10, RPL13A, RPS4X, VDAC1, PRRC2B, RIGI, RPLP1, NUFIP2, RHOB,
GNAS, NPAS2, TRIP12, CEP95, FUS, TEAD1, ALDOC, RPS27A, SDCBP, PARP14, EEF1G, ALDH3A2, ADNP, NF1, TKT, RPS23, ARB2A, RAB7A, PPP2CA, PLSCR1, GALNT5, ARF1, RAB27B, RPS19, THBD

Set: Glasdegib_SNU-1
Glasdegib perturbation in SNU-1 cell line (Tahoe Therapeutics)
